Organism: Homo sapiens
Source: Harmonizome dataset Tahoe Therapeutics Tahoe 100M Perturbation Atlas
Set type: drug perturbation
Association: gene-drug perturbation associations by differential expression of gene following drug perturbation
Measurement: gene expression by RNA-seq

Increased expression (100):
- IGFBP3 (insulin like growth factor binding protein 3)
- LMO7 (LIM domain 7)
- TRIO (trio Rho guanine nucleotide exchange factor)
- NPEPPS (aminopeptidase puromycin sensitive)
- TSC22D2 (TSC22 domain family member 2)
- SCD (stearoyl-CoA desaturase)
- ERO1A (endoplasmic reticulum oxidoreductase 1 alpha)
- ITCH (itchy E3 ubiquitin protein ligase)
- FAM13A (family with sequence similarity 13 member A)
- KMT2E (lysine methyltransferase 2E (inactive))
- RNF145 (ring finger protein 145)
- SEMA3B (semaphorin 3B)
- GFPT1 (glutamine--fructose-6-phosphate transaminase 1)
- KMT2C (lysine methyltransferase 2C)
- ZFAND3 (zinc finger AN1-type containing 3)
- TOP1 (DNA topoisomerase I)
- GPRC5A (G protein-coupled receptor class C group 5 member A)
- ELL2 (elongation factor for RNA polymerase II 2)
- RBPJ (recombination signal binding protein for immunoglobulin kappa J region)
- RAB6A (RAB6A, member RAS oncogene family)
- ARID4B (AT-rich interaction domain 4B)
- FHIP1A (FHF complex subunit HOOK interacting protein 1A)
- TANC2 (tetratricopeptide repeat, ankyrin repeat and coiled-coil containing 2)
- LIMCH1 (LIM and calponin homology domains 1)
- P4HA1 (prolyl 4-hydroxylase subunit alpha 1)
- MBOAT2 (membrane bound glycerophospholipid O-acyltransferase 2)
- RPL35A (ribosomal protein L35a)
- WDFY3 (WD repeat and FYVE domain containing 3)
- EPS8 (EGFR pathway substrate 8, signaling adaptor)
- CTBP2 (C-terminal binding protein 2)
- CLIP4 (CAP-Gly domain containing linker protein family member 4)
- STRN3 (striatin 3)
- SETD5 (SET domain containing 5)
- KDM3A (lysine demethylase 3A)
- CD109 (CD109 molecule)
- UBE2E1 (ubiquitin conjugating enzyme E2 E1)
- FGD4 (FYVE, RhoGEF and PH domain containing 4)
- YWHAZ (tyrosine 3-monooxygenase/tryptophan 5-monooxygenase activation protein zeta)
- FNDC3B (fibronectin type III domain containing 3B)
- CD55 (CD55 molecule (Cromer blood group))
- MAP4K5 (mitogen-activated protein kinase kinase kinase kinase 5)
- COPA (coat protein complex I subunit alpha)
- CDK17 (cyclin dependent kinase 17)
- EZR (ezrin)
- PTPN12 (protein tyrosine phosphatase non-receptor type 12)
- GPBP1 (GC-rich promoter binding protein 1)
- PGK1 (phosphoglycerate kinase 1)
- VEGFA (vascular endothelial growth factor A)
- FCHO2 (FCH and mu domain containing endocytic adaptor 2)
- UBE2H (ubiquitin conjugating enzyme E2 H)
- FNBP1L (formin binding protein 1 like)
- PLEC (plectin)
- TMEM123 (transmembrane protein 123)
- MYO6 (myosin VI)
- MICAL3 (microtubule associated monooxygenase, calponin and LIM domain containing 3)
- GPCPD1 (glycerophosphocholine phosphodiesterase 1)
- PPP2R5E (protein phosphatase 2 regulatory subunit B'epsilon)
- RALGPS2 (Ral GEF with PH domain and SH3 binding motif 2)
- CAVIN1 (caveolae associated protein 1)
- ARHGAP29 (Rho GTPase activating protein 29)
- TP53BP2 (tumor protein p53 binding protein 2)
- WASF2 (WASP family member 2)
- ATP2B4 (ATPase plasma membrane Ca2+ transporting 4)
- CCNY (cyclin Y)
- CD2AP (CD2 associated protein)
- ERRFI1 (ERBB receptor feedback inhibitor 1)
- USP3 (ubiquitin specific peptidase 3)
- MARCHF6 (membrane associated ring-CH-type finger 6)
- FBXO11 (F-box protein 11)
- PTK2 (protein tyrosine kinase 2)
- RASAL2 (RAS protein activator like 2)
- ENO2 (enolase 2)
- HNRNPU (heterogeneous nuclear ribonucleoprotein U)
- MACF1 (microtubule actin crosslinking factor 1)
- BCAR3 (BCAR3 adaptor protein, NSP family member)
- DYRK1A (dual specificity tyrosine phosphorylation regulated kinase 1A)
- JMJD1C (jumonji domain containing 1C)
- DHFR (dihydrofolate reductase)
- LCORL (ligand dependent nuclear receptor corepressor like)
- CRABP2 (cellular retinoic acid binding protein 2)
- CNOT2 (CCR4-NOT transcription complex subunit 2)
- MMAB (metabolism of cobalamin associated B)
- RSRC2 (arginine and serine rich coiled-coil 2)
- RRAS2 (RAS related 2)
- NFKBIZ (NFKB inhibitor zeta)
- GNPDA1 (glucosamine-6-phosphate deaminase 1)
- PPARG (peroxisome proliferator activated receptor gamma)
- RIOK3 (RIO kinase 3)
- KPNB1 (karyopherin subunit beta 1)
- ERBIN (erbb2 interacting protein)
- MCU (mitochondrial calcium uniporter)
- SLC2A3 (solute carrier family 2 member 3)
- MXD1 (MAX dimerization protein 1)
- ANKRD11 (ankyrin repeat domain 11)
- NDFIP1 (Nedd4 family interacting protein 1)
- HELZ (helicase with zinc finger)
- AOPEP (aminopeptidase O (putative))
- B4GALT5 (beta-1,4-galactosyltransferase 5)
- KDM5B (lysine demethylase 5B)
- TMEM165 (transmembrane protein 165)

Decreased expression (100):
- UBC (ubiquitin C)
- HSPA5 (heat shock protein family A (Hsp70) member 5)
- GAPDH (glyceraldehyde-3-phosphate dehydrogenase)
- ITGA2 (integrin subunit alpha 2)
- TMSB10 (thymosin beta 10)
- FTL (ferritin light chain)
- NDRG1 (N-myc downstream regulated 1)
- ASPH (aspartate beta-hydroxylase)
- HSP90AB1 (heat shock protein 90 alpha family class B member 1)
- RPS27A (ribosomal protein S27a)
- ENO1 (enolase 1)
- HSP90AA1 (heat shock protein 90 alpha family class A member 1)
- LAMC2 (laminin subunit gamma 2)
- RPL23 (ribosomal protein L23)
- RPS3 (ribosomal protein S3)
- PARP14 (poly(ADP-ribose) polymerase family member 14)
- NPM1 (nucleophosmin 1)
- TOP2A (DNA topoisomerase II alpha)
- HSP90B1 (heat shock protein 90 beta family member 1)
- CTNNB1 (catenin beta 1)
- FBXO32 (F-box protein 32)
- NUCKS1 (nuclear casein kinase and cyclin dependent kinase substrate 1)
- RACK1 (receptor for activated C kinase 1)
- DCBLD2 (discoidin, CUB and LCCL domain containing 2)
- MT2A (metallothionein 2A)
- HNRNPA2B1 (heterogeneous nuclear ribonucleoprotein A2/B1)
- RPS19 (ribosomal protein S19)
- SAMD4A (sterile alpha motif domain containing 4A)
- LPP (LIM domain containing preferred translocation partner in lipoma)
- TM4SF1 (transmembrane 4 L six family member 1)
- AHNAK (AHNAK nucleoprotein)
- KRT7 (keratin 7)
- ACTG1 (actin gamma 1)
- RPL9 (ribosomal protein L9)
- RPS12 (ribosomal protein S12)
- HMGB2 (high mobility group box 2)
- MYL6 (myosin light chain 6)
- G0S2 (G0/G1 switch 2)
- RPL37A (ribosomal protein L37a)
- PDIA4 (protein disulfide isomerase family A member 4)
- IFI16 (interferon gamma inducible protein 16)
- RPL8 (ribosomal protein L8)
- APLP2 (amyloid beta precursor like protein 2)
- CD44 (CD44 molecule (IN blood group))
- LAMB3 (laminin subunit beta 3)
- NAV2 (neuron navigator 2)
- RPS8 (ribosomal protein S8)
- S100A6 (S100 calcium binding protein A6)
- OAS3 (2'-5'-oligoadenylate synthetase 3)
- CALR (calreticulin)
- POTEF (POTE ankyrin domain family member F)
- SQSTM1 (sequestosome 1)
- RPLP2 (ribosomal protein lateral stalk subunit P2)
- SDC4 (syndecan 4)
- RPL12 (ribosomal protein L12)
- NAP1L1 (nucleosome assembly protein 1 like 1)
- IFI27 (interferon alpha inducible protein 27)
- PTMA (prothymosin alpha)
- TBL1XR1 (TBL1X/Y related 1)
- RPL5 (ribosomal protein L5)
- HNRNPH1 (heterogeneous nuclear ribonucleoprotein H1)
- RPS17 (ribosomal protein S17)
- STAT1 (signal transducer and activator of transcription 1)
- RPL18 (ribosomal protein L18)
- MYH9 (myosin heavy chain 9)
- EEF2 (eukaryotic translation elongation factor 2)
- FLNA (filamin A)
- ZFP36L1 (ZFP36 like 1 zinc finger CCCH-type)
- DNAJC5 (DnaJ heat shock protein family (Hsp40) member C5)
- RIGI (RNA sensor RIG-I)
- BAZ1A (bromodomain adjacent to zinc finger domain 1A)
- GPX4 (glutathione peroxidase 4)
- RPL32 (ribosomal protein L32)
- RPL30 (ribosomal protein L30)
- LOC112694756 (uncharaterized LOC112694756)
- RPL19 (ribosomal protein L19)
- EEF1G (eukaryotic translation elongation factor 1 gamma)
- EIF4A1 (eukaryotic translation initiation factor 4A1)
- HIVEP2 (HIVEP zinc finger 2)
- RPLP1 (ribosomal protein lateral stalk subunit P1)
- JUN (Jun proto-oncogene, AP-1 transcription factor subunit)
- CALM2 (calmodulin 2)
- PLSCR1 (phospholipid scramblase 1)
- RPL11 (ribosomal protein L11)
- ATP1B1 (ATPase Na+/K+ transporting subunit beta 1)
- RPL36 (ribosomal protein L36)
- PCBP2 (poly(rC) binding protein 2)
- MX1 (MX dynamin like GTPase 1)
- RPL7 (ribosomal protein L7)
- TMSB4X (thymosin beta 4 X-linked)
- SMC4 (structural maintenance of chromosomes 4)
- DDX5 (DEAD-box helicase 5)
- RPS5 (ribosomal protein S5)
- P4HB (prolyl 4-hydroxylase subunit beta)
- HMGA1 (high mobility group AT-hook 1)
- CCSER1 (coiled-coil serine rich protein 1)
- CBX3 (chromobox 3)
- LDHA (lactate dehydrogenase A)
- EPCAM (epithelial cell adhesion molecule)
- SKP1 (S-phase kinase associated protein 1)

Gene list: Neratinib (maleate)_NCI-H2347
Neratinib (maleate) perturbation in NCI-H2347 cell line (Tahoe Therapeutics)
